WT1 (DataSet_03_285)
Homo sapiens, KnockTF

Method: differential expression after knockdown or knockout of a transcription factor or cofactor; direction is not given

Most changed genes, in the source's order (500):
NELL2, ANKRD36B, IFI6, BAX, AGR3, FGF13, CHAC1, TFF3, SERTAD3, SLC7A11, LOC100272216, ASCL1, AP1S1, POLQ, STT3A, BLNK, RAI14, PSAT1, SLC39A7, CLIC3, CALM1, PSENEN, GNE, HMGCS1, APOD,
PLEKHH1, SNRNP40, MUC16, RLN2, PCK2, MAP3K12, AKR1C3, ZBTB41, DNM1, ITIH2, CMPK2, CXCR4, KLK11, H4C5, CALCR, SLC20A1, ENPP7, SULF1, EIF5A, FKBP10, ZBTB6, CAV1, ARPC4, PPM1E, TMEM45A,
TAS2R5, TLE2, STC2, SLC7A5, CHIC2, S100A2, PCDHGA4, MGP, GARS1, TMEM267, TGIF2, P2RX5, ELAPOR2, ORC1, RNF121, ARHGEF6, NR1D2, MNS1, SCIN, ZFP57, CTHRC1, IRX4, HPDL, CDX2, MIX23,
RAVER1, RORC, LRP8, FAAH2, H2AC8, SCUBE2, HMCN1, RASL10A, ITGA3, PFN4, ANKRA2, MACC1, SNX8, PLCB4, YARS1, KCNE4, LOC100133315, DDIT4, RAMP3, GPC2, BEND3, RPL39L, CLGN, ULK1, HNRNPL,
HINT3, SHISA2, MIDN, COL3A1, PGBD4, GKN2, BFSP2, SPHKAP, R3HDML, ADAM2, HECTD3, P3H4, LDAF1, FUT1, PGLYRP1, PSMA3-AS1, EMILIN3, FLNA, CBS, TRIM23, NPY1R, CNOT12, KDM1B, ABO, RPS10P7,
GDAP1, CYP24A1, CELP, ZBTB12, CPLX1, OR51I1, LOC145474, AEBP1, SASH1, DLGAP5, PPRC1, C8G, ST6GALNAC2, MAP1S, PRDM12, NOBOX, LAMC1, HEATR4, RRS1, PSPH, TTPA, AGR2, AOX1, NKAIN1, SLC7A1,
USP51, CGREF1, FSCN2, PNRC2, SET, PGLYRP2, SYBU, PPP4C, H4C8, VGF, GEMIN5, BYSL, CHRM4, PCP4, CHST8, SYDE2, FHL1, MT4, H1-2, NPNT, CKS2, SPAG4, ODAD1, ONECUT2, FSIP1,
ZBTB16, PAQR6, ZNF780A, MRPL44, BST2, IFIT1, ELAPOR1, SCAP, RBM24, TRMT6, PIP5K1A, ZNF644, TTK, SRGAP1, PIK3R6, KRT6A, ZNF273, XRCC2, GHRH, INSIG2, ENPP4, CRISP3, CCNO, CCDC78, LHX1,
PMAIP1, THOC6, SGCE, SARS1, DRD4, ERP27, STEEP1, SNX16, TTC7B, MEIG1, SORCS2, PI4KA, ID1, CYP4F11, CCDC60, NECAP1, SLC4A3, HERC2, SLC7A3, USP18, NEK2, KIFC1, GLB1L2, EGR2, GABBR2,
H2BC17, XPOT, FAM120C, TREML1, PALM3, DNAL4, PELP1, TRIM41, IGF1R, GBF1, CCDC86, HAPLN1, GPAT3, DIO1, TACC1, EPRS1, CD14, DNAJB4, ASS1, CRLF1, IPO4, LDHAL6A, DNAJC17, EIF4B, UGT2B15,
BIK, ZNF610, LONP1, FBXL7, CPE, SACS, CSMD3, GGT1, S100A16, SPEN, MYL3, POLR1G, CNOT1, HBM, PLEKHN1, CDK2, AR, JAG2, MAP2K6, WDR47, GDPD1, SRSF6, NANP, TMC1, NFKB1,
HMGN5, CCDC146, POM121L2, BIRC5, POM121C, C9orf78, H3C2, DCP1B, ELMO1, NR3C2, CCK, PRDX5, RRAGB, TINAGL1, GPT2, CYP1A1, SDK1, NEK10, C1orf210, QSER1, CEBPG, CENPH, ZNF267, NUP58, STK16,
TMEM192, SLC16A2, PUS7, FRMD3, WWC3, DHX58, TMEM190, STX18, SLC25A18, PRNT, SVBP, PUS1, PRPS2, LOC284648, PLLP, TCF19, FXYD3, CALB2, KRT16, BACE2, GYS1, DLEU2, GLB1L, ID2, UCA1,
INTS6L, CRYBB2, PMM2, PLEKHA7, HSPB9, MBIP, DYNLRB2, LRFN3, MUCL1, PPIL4, FAM178B, SOAT2, DAG1, FBXO15, RAB39B, PCDHB9, KCNJ11, ANP32E, GUCY1B2, ZP4, DPH2, AMPD2, HCP5, GOLGA4, C20orf96,
FGFBP3, KLHL15, NFKBIZ, FATE1, GPRASP3, PKIB, LAD1, PPY2P, ISLR2, SPACA1, PDCD6, CDO1, PSORS1C3, UGT2B28, IRS1, TMEM268, TNFSF14, SON, EMP3, TSPAN31, RNF5, OR51M1, PKIA, WIPI1, PRSS53,
BMX, TPST2, CS, ASNS, FILIP1L, FHL2, SLC1A5, OCA2, MMP16, CDK18, AMPH, ABCF3, SLC12A5, S100A7, TMEM150B, LCN10, PTTG3P, ALX3, HTR7P1, SLC1A1, ANKRD33B, NOP2, PTCD3, RFXAP, SASS6,
ZNF253, TNFRSF21, PRPF8, GPBP1L1, SHMT2, SACK1E, UAP1, ZBTB48, TIPARP, LYL1, FZD2, CASKIN2, LCE1B, PRKRA, ATXN8OS, B4GALT5, RNF182, RNASE3, DKFZp434L192, LOC374443, PROC, FOXO4, CD19, SCARNA15, CCDC87,
CARNS1, LOC100134368, LRRC47, UGDH, MEN1, IL20, WNT2B, ADAMTS1, MIR3682, PDP2, GLIS1, CUX1, GLTPD2, ZYX, PAQR7, CEBPB, USP9X, SETD6, HTT, SRSF4, LRFN5, AARS1, RYR1, HRC, MID1IP1,
YPEL3, ZNF749, SDR16C5, EFCAB7, MRPL54, MYO18B, TOMM40L, GOLGA8A, QRICH2, PPP1R13L, MTDH, ZMYND15, GAMT, LGALS12, SOX2, TMEM154, MCAM, TNFSF4, CHST14, SCO1, DNAJC14, CHCHD10, RPP25, HNRNPA3P1, SLC26A6,
KCNH8, RBP5, PARP9, ANGPTL6, TTLL10, TAF12, ZBED3, MTHFD2, TMED10, TCF15, CEP68, PRORSD1P, CFAP57, TTTY12, NUDT13, SLC25A30, MOV10, TSEN15, IGFBP3, H2AC14, DONSON, DDX55, RPN1, CFAP53, POLR3F
